Gene list: CPC013 VCAP 24H-s1053-10.0
Species: Homo sapiens
Database: Enrichr library LINCS L1000 Chem Pert
Set type: genes differentially expressed after treatment with a drug or compound
Resource: https://clue.io/

Up-regulated or higher (184):
ABCA4, ABCC6, ABCC8, ABI2, ACAA2, ACTB, ADAMTS7, ADAMTS8, ADAR, ADCYAP1, ADH5, ADRA2A, ADRA2B, AGFG2, AK2, ALDH1A3, ANKRA2, ANKRD12, APBB1, APBB2, APEH, APMAP, APOE, APOOL, APPBP2,
ARHGEF3, ARID5B, ASB8, ASF1B, ASIC2, ATAD2, ATF7IP, ATP2B3, ATP5MJ, ATXN2L, AURKA, B4GALNT1, B9D2, BMP15, C5, CACNA1I, CALU, CAPN1, CAPN10, CASKIN2, CAV1, CCDC144A, CCDC6, CD47, CD59,
CDC14B, CELF3, CEP72, CEP85, CFH, CHMP1B, CHMP6, CHRM5, CLN5, COLQ, COPZ2, CORO1A, CREBBP, CTBP2, CUL5, CXCR1, DNAH6, DNMT3L, DOCK6, DPM2, DPYSL4, DR1, DUT, DYNC1LI2, ECHS1,
EDA2R, EHD2, EIF1AX, EIF3A, ENPP1, EP300, EPS15, ESYT1, ETAA1, EXOG, FAM182B, FFAR2, FGA, GBE1, GPD2, GRM5, GYG2, H4C3, HAUS5, HBB, HEG1, HEXIM1, HIRA, HLA-DMA, HLA-DRA,
HLF, IFT81, INTS3, IQGAP1, ITGA2B, ITGB5, ITPKC, KCNMA1, KIAA0509, KIF17, LHFPL6, LIMCH1, LINC01565, LONP2, LOXL2, LRFN4, LSM14A, MAPKAPK5, MEST, MGRN1, NPEPL1, NQO2, OR1D2, OR2S2, OSGIN1,
P2RY2, PCDH1, PKLR, PKP3, PLS1, PLSCR2, PLXDC1, PLXNA1, PMM2, PODXL, POGLUT2, POLG2, POLR2B, POLR3F, PPARG, PPIL2, PPP1R14B, PPP2R5B, PRX, PTK2B, PTPRO, PWP1, RAB14, RAB2A, REEP4,
RFPL2, RFX1, RGS5, RIMS2, RNASEH2A, RNMT, RPA1, RPL18, RREB1, SERPINB13, SIKE1, SKIC2, SLC22A1, SLC29A1, SLC30A10, SLC38A6, SLC3A2, SMAD3, SOD2, SOX11, SPAG7, SPINK2, SPPL2B, SQLE, SRPK3,
SSTR3, SYNGR3, TMEM230, TMEM97, UBAP2L, WASHC4, WNT7A, WSB2, ZNF329

Down-regulated or lower (111):
- ABCF1 (ATP binding cassette subfamily F member 1)
- ACSL3 (acyl-CoA synthetase long chain family member 3)
- ACSL5 (acyl-CoA synthetase long chain family member 5)
- ADAMTS6 (ADAM metallopeptidase with thrombospondin type 1 motif 6)
- ADAMTS8 (ADAM metallopeptidase with thrombospondin type 1 motif 8)
- ADGRE5 (adhesion G protein-coupled receptor E5)
- AFF1 (ALF transcription elongation factor 1)
- ALDOB (aldolase, fructose-bisphosphate B)
- ANXA2P3 (annexin A2 pseudogene 3)
- APBA2 (amyloid beta precursor protein binding family A member 2)
- ARPC3 (actin related protein 2/3 complex subunit 3)
- ASAH1 (N-acylsphingosine amidohydrolase 1)
- ASGR1 (asialoglycoprotein receptor 1)
- ASIC1 (acid sensing ion channel subunit 1)
- ASIC3 (acid sensing ion channel subunit 3)
- ATP9A (ATPase phospholipid transporting 9A)
- BTC (betacellulin)
- C19orf53 (chromosome 19 open reading frame 53)
- C6orf62 (chromosome 6 open reading frame 62)
- CABIN1 (calcineurin binding protein 1)
- CAMKK2 (calcium/calmodulin dependent protein kinase kinase 2)
- CASP3 (caspase 3)
- CD33 (CD33 molecule)
- CD84 (CD84 molecule)
- CDKN1A (cyclin dependent kinase inhibitor 1A)
- CDS1 (CDP-diacylglycerol synthase 1)
- CEP43 (centrosomal protein 43)
- CETN3 (centrin 3)
- CHCHD7 (coiled-coil-helix-coiled-coil-helix domain containing 7)
- CHD8 (chromodomain helicase DNA binding protein 8)
- CINP (cyclin dependent kinase 2 interacting protein)
- CLK4 (CDC like kinase 4)
- CLNS1A (chloride nucleotide-sensitive channel 1A)
- CMPK1 (cytidine/uridine monophosphate kinase 1)
- CNGB1 (cyclic nucleotide gated channel subunit beta 1)
- CNOT4 (CCR4-NOT transcription complex subunit 4)
- CNOT6 (CCR4-NOT transcription complex subunit 6)
- COPB2 (coat protein complex I subunit beta 2)
- CPNE3 (copine 3)
- CRIPT (CXXC repeat containing interactor of PDZ3 domain)
- CRK (CRK proto-oncogene, adaptor protein)
- CROCC (ciliary rootlet coiled-coil, rootletin)
- CTTN (cortactin)
- DCTN1 (dynactin subunit 1)
- DDR1 (discoidin domain receptor tyrosine kinase 1)
- DKC1 (dyskerin pseudouridine synthase 1)
- DNAJC9 (DnaJ heat shock protein family (Hsp40) member C9)
- DOCK9 (dedicator of cytokinesis 9)
- DOT1L (DOT1 like histone lysine methyltransferase)
- EAF2 (ELL associated factor 2)
- EED (embryonic ectoderm development)
- EFCAB14 (EF-hand calcium binding domain 14)
- EML3 (EMAP like 3)
- EPB41L1 (erythrocyte membrane protein band 4.1 like 1)
- EPHA4 (EPH receptor A4)
- ESS2 (ess-2 spliceosome associated protein)
- ETNK2 (ethanolamine kinase 2)
- EYA3 (EYA transcriptional coactivator and phosphatase 3)
- FAHD2A (fumarylacetoacetate hydrolase domain containing 2A)
- FBN1 (fibrillin 1)
- FGF2 (fibroblast growth factor 2)
- FZD7 (frizzled class receptor 7)
- GABBR2 (gamma-aminobutyric acid type B receptor subunit 2)
- GAD1 (glutamate decarboxylase 1)
- GGA2 (golgi associated, gamma adaptin ear containing, ARF binding protein 2)
- GLOD4 (glyoxalase domain containing 4)
- GNA11 (G protein subunit alpha 11)
- GOLPH3L (golgi phosphoprotein 3 like)
- GRB14 (growth factor receptor bound protein 14)
- HAUS5 (HAUS augmin like complex subunit 5)
- HLA-DRA (major histocompatibility complex, class II, DR alpha)
- HNRNPL (heterogeneous nuclear ribonucleoprotein L)
- HR44
- ICA1 (islet cell autoantigen 1)
- IFRD2 (interferon related developmental regulator 2)
- INTS9 (integrator complex subunit 9)
- IRF5 (interferon regulatory factor 5)
- JADE2 (jade family PHD finger 2)
- KDM5A (lysine demethylase 5A)
- KYAT3 (kynurenine aminotransferase 3)
- LAMA4 (laminin subunit alpha 4)
- LINC02249 (long independently transcribed non-coding RNA 2249)
- MAPRE3 (microtubule associated protein RP/EB family member 3)
- MBNL2 (muscleblind like splicing regulator 2)
- MYL9 (myosin light chain 9)
- NCR1 (natural cytotoxicity triggering receptor 1)
- NHLRC2 (NHL repeat containing 2)
- PIK3R3 (phosphoinositide-3-kinase regulatory subunit 3)
- PLEKHH3 (pleckstrin homology, MyTH4 and FERM domain containing H3)
- PLXND1 (plexin D1)
- PRKACA (protein kinase cAMP-activated catalytic subunit alpha)
- PSME1 (proteasome activator subunit 1)
- PSMG1 (proteasome assembly chaperone 1)
- PTPRK (protein tyrosine phosphatase receptor type K)
- RFX5 (regulatory factor X5)
- RIDA (reactive intermediate imine deaminase A)
- RPL39L (ribosomal protein L39 like)
- RRN3 (RNA polymerase I transcription factor RRN3)
- SHB (SH2 domain containing adaptor protein B)
- SLC25A46 (solute carrier family 25 member 46)
- SLF2 (SMC5/6 complex localization factor 2)
- SMNDC1 (survival motor neuron domain containing 1)
- SPTAN1 (spectrin alpha, non-erythrocytic 1)
- TENT4A (terminal nucleotidyltransferase 4A)
- TLE1 (TLE family member 1, transcriptional corepressor)
- TMEM259 (transmembrane protein 259)
- TPD52L2 (TPD52 like 2)
- TUBB6 (tubulin beta 6 class V)
- YWHAH-AS1 (YWHAH antisense RNA 1)
- ZMYM2 (zinc finger MYM-type containing 2)
- ZNF862 (zinc finger protein 862)
